# LJP009 MCF7 24H-olaparib-0.04

Organism: Homo sapiens
Source: Enrichr library LINCS L1000 Chem Pert
Set type: genes differentially expressed after treatment with a drug or compound
Resource: https://clue.io/

Up-regulated or higher (27):
CRYAB, ACSL1, SCG2, TPM2, ID4, MYH2, MYL2, CREB1, SPON1, ALDH3A1, MMP7, KRT16, ACTC1, CA12, KRT15, CA3, ENO2, TNNT1, DAPK1, SLC16A6, S100A4, SLC1A4, GRWD1, NEB, FHL1,
TNNC1, ACTA1

Down-regulated or lower (28):
HEPH, EDNRB, IFNGR1, IGFBP7, PON2, VEGFA, THBS1, IFI6, TSPAN13, MAN1A1, CTSK, RNASE1, PSENEN, TMT1A, IFI27, FN1, OAT, IFIT1, STOM, PRDX2, ISG15, MAF, IGL, MYCBP, PLAGL1,
ADGRG6, DKK1, HSPD1
